Organism: Homo sapiens
Source: DSigDB
Evidence: expression signature from Connectivity Map microarrays

Down in HL60 cells (2):
CCL2, GATC

Up in HL60 cells (15):
- RCAN1 (regulator of calcineurin 1)
- ENPP2 (ectonucleotide pyrophosphatase/phosphodiesterase 2)
- CCNG2 (cyclin G2)
- CCL4 (C-C motif chemokine ligand 4)
- TSC22D3 (TSC22 domain family member 3)
- CMAHP (cytidine monophospho-N-acetylneuraminic acid hydroxylase, pseudogene)
- LSS (lanosterol synthase)
- SPP1 (secreted phosphoprotein 1)
- SGK1 (serum/glucocorticoid regulated kinase 1)
- CCL3L3 (C-C motif chemokine ligand 3 like 3)
- IL24 (interleukin 24)
- CCL3L1 (C-C motif chemokine ligand 3 like 1)
- CCL3 (C-C motif chemokine ligand 3)
- RGS2 (regulator of G protein signaling 2)
- DLX2 (distal-less homeobox 2)

Down in MCF7 cells (2):
- CCNE2 (cyclin E2)
- SRSF7 (serine and arginine rich splicing factor 7)

Up in MCF7 cells (40):
AQP3 ATF3 BHLHE40 BMERB1 CCNG2 CD55 CEMIP CGA DDIT3 DDIT4 DUSP4 EGR1 EGR3 FOS GDF15 HBP1 HMGCS1 HMOX1 IFIT1 INSIG1 IRS2 ISG20 JUN KLHL24 LPIN1
MAFF MSMO1 MT1F NEU1 OPTN PHLDA1 PMAIP1 PNRC1 SAT1 SLC7A11 SOX9 SQLE TRIM2 WIPI1 YPEL5

Down in PC3 cells (3):
CDC7, LMNB1, CCNE2

Up in PC3 cells (37):
AGR2, AMIGO2, ASNS, ATF3, CDKN1A, CHAC1, CTH, CXCL2, DDIT3, DDIT4, DNAJB9, DNAJC3, DSC2, DUSP5, GDF15, HERPUD1, HMOX1, HSPA5, HSPA6, IL6, INSIG1, JUND, KLHL24, MMP1, NIBAN1,
NUPR1, PBXIP1, PTGS2, RGS4, S100P, SDF2L1, SQSTM1, TMEM50B, TNFAIP3, TNFSF15, TRIB3, WIPI1

Compound: trifluoperazine
